AZD-8055_COLO 205
Homo sapiens, Harmonizome dataset Tahoe Therapeutics Tahoe 100M Perturbation Atlas

AZD-8055 perturbation in COLO 205 cell line (Tahoe Therapeutics)

Set type: drug perturbation
Association: gene-drug perturbation associations by differential expression of gene following drug perturbation
Measurement: gene expression by RNA-seq

Increased expression (100):
LMO7, PHF3, MAP3K5, SMAD3, SPTBN1, CHST11, ERN1, DNAJC15, BTBD9, MBNL2, DNAJC3, MAP7, EXT1, FNDC3B, GOLGB1, DSCAM, AKAP13, HSPA5, SYNE2, INTS6, ITGA2, ZBTB20, CANX, TMC5, HIVEP2,
SIPA1L2, AHI1, GULP1, YAP1, HCN1, B4GALT5, GK, CYP3A5, ATXN1, TSC22D1, SAMD4A, LRCH1, PLSCR2, IGF2BP2, N4BP2L2, IFNGR1, PDZD8, TM9SF2, RALGAPA2, PIBF1, FNIP1, UBR2, AFF1, TMEM65, HSP90B1,
MCTP1, ASPH, DPP4, IQGAP1, TRIO, KLF5, ANKHD1, RAD51B, AFAP1L2, DIP2B, EFNB2, CTNNA1, GCLC, DST, ATF6, SEC24D, FAT1, RFX2, ARHGEF12, MCU, KYNU, HUWE1, IMMP2L, BICRAL, DUSP16,
CRIM1, APP, PARD3, MGAT5, PPP1CB, MYO1E, PAN3, PCCA, RPS6KA3, HSPA8, DDX5, MGAT4A, PPP6R3, EXOC4, DYRK1A, FMN1, ARFGEF2, EHBP1, SMYD3, MLPH, JAK1, CTSB, MAML2, STAG2, UTRN

Decreased expression (100):
B2M, PTMA, EPSTI1, IFI6, LYZ, STAT1, GAPDH, MX2, EGR1, IFI27, HLA-B, RNF213, C6orf132, MX1, ARHGAP26, NPSR1, TMSB10, RIGI, LOC102724023, AREG, IFIT3, FTL, IFIT2, TPT1, RPL35A,
TXNIP, KRT19, MACC1, RSAD2, S100A6, EIF2AK2, PKM, ERBIN, SP100, PMP22, ITGA6, HLA-A, HLA-C, RAB7A, LIMA1, NAALADL2, LCN2, IFIH1, PLA2G2A, MT2A, ZFP36L1, TM4SF19, SLC12A2, PGK1, CLDN4,
NT5C3A, RABGAP1L, GMDS, HSP90AA1, CST3, SPATS2L, CTSD, ISG15, OASL, ANXA4, ELF3, SAMHD1, LY6E, IFITM3, ACTG1, TNFSF10, DDX60L, JUN, POTEF, VIM, RBCK1, PARP14, RPL23, RPS24, DIAPH3,
RPLP1, RPS19, RPS6, VDAC1, NDRG1, RBM25, GNPDA1, TNS4, YWHAB, PLIN2, SLC7A1, SMC4, GNAS, PHLDA1, S100A11, EFHD2, CSTPP1, HMGB1, APOL1, RPL37A, TFF3, ENO1, TPI1, MDK, S100A9
